Gene list: SLC5A8
Species: Homo sapiens
Database: Harmonizome dataset LINCS L1000 CMAP CRISPR Knockout Consensus Signatures
Description: solute carrier family 5 (sodium/monocarboxylate cotransporter), member 8. SLC5A8 has been shown to transport iodide by a passive mechanism (Rodriguez et al., 2002 [PubMed 12107270]) and monocarboxylates and short-chain fatty acids by a sodium-coupled mechanism (Gopal et al., 2004 [PubMed 15322102]). In kidney, SLC5A8 functions as a high-affinity sodium-coupled lactate transporter involved in reabsorption of lactate and maintenance of blood lactate levels (Thangaraju et al., 2006 [PubMed 16873376]).[supplied by OMIM, Dec 2008] (NCBI Entrez Gene Database, 160728)
Link: https://ncbi.nlm.nih.gov/gene/160728
Set type: gene perturbation
Association: gene-gene associations by differential expression of gene A following perturbation of gene B
Measurement: gene expression by L1000 assay

Increased expression (250):
SERPINA3, NUSAP1, OLFM1, STK10, CA2, XIC, IKZF1, POSTN, NFKBIE, FABP7, NRN1, EFHD1, RB1, CHI3L2, HMGB2, TSPAN7, COL3A1, CCNB1, TNC, IGFBP5, PEG3, LSM5, GPM6B, CD36, GNAS,
RGS10, SPARCL1, FXYD6, FCGBP, S100B, GOLGA8A, MGP, GATM, CDCA4, CD83, ASS1, PRKDC, CXCL12, MMP9, NCAM1, SELENOP, RFC5, DSP, EPCAM, NFATC3, CDH1, LOX, EHHADH, CHD7, CLDN8,
WSB2, ZNF331, BLTP2, SCD5, ACKR3, TIMP3, PRDX2, SCRG1, KRT19, MEF2C, CLCA1, LRRN3, ZIC1, PTTG1, CYTL1, SLC26A3, NELL2, CKAP2, UBE2E3, NES, FAM3C, FIS1, SCD, CPE, ITM2A,
FRZB, FABP4, SOX11, PRELID3B, PI3, ACKR1, HHEX, CTSK, MAPT, STMN2, RCN2, GPM6A, PLXDC1, TCF4, PSRC1, JAM2, MPPED2, SUCLG2, FGF9, UGCG, CTSG, MYBL1, VCAM1, MARCHF3, STC2,
LTB, TRPS1, GOLM1, STAB1, COL2A1, SDC3, DNASE1L3, ARL6IP1, FCMR, ADGRL4, PCOLCE, UGT2B17, MAF, MMP12, DCLK1, RARRES1, RASGRP3, ENTPD1, ASPN, GGH, RAB6B, IDI1, NPIPB3, JAG1, ARHGEF40,
RAMP3, TMEM204, HAL, TKTL1, PLCG2, SEMA6A, MATN2, ISYNA1, DUT, CDK5R1, ANP32B, COL15A1, TMEM168, ARMCX2, PLPP3, MXI1, ELOVL2, RPL26L1, PRC1, ANGPT2, COX7A1, MYBPC1, PLAT, RNASE3, AVL9,
IKBKE, ABCA5, PLOD2, HSD11B2, GUCA2A, LGALS4, GINS2, CAPN6, PDCD4, IER5, CFDP1, KRT14, TFF1, ENPEP, CPQ, CXCL13, RASA4, SLC5A6, ANXA6, RGCC, TMEM176A, MREG, SLC2A5, CENPE, FABP1,
DHFR, ARFGEF2, CEPT1, RELB, BTBD3, RCAN1, DBF4, CD200, PTBP3, GALNT3, GPRC5B, DEFA4, MARCKS, SPINK2, FGF1, ACYP2, TMED7, KIF1A, CDC42, HEBP2, TGIF2, SYCP2, PDIA3, BCAS2, NQO2,
ENOPH1, KRT20, ARHGAP25, PFDN4, ZNF43, INSIG1, CASP2, UBE2V2, OCRL, PDE8A, SCUBE2, TRAF3, KRR1, NDN, ZG16, RAD23B, NRCAM, CITED1, TBC1D1, MEOX2, PMP2, DOK5, AP3M2, ZFAND1, CRLF3,
PGBD5, RBL2, ATP1A2, SYNM, CCL4, PIK3R1, CKS2, PIK3CB, ZNF354A, TBCA, NDUFS4, HNRNPL, PPA2, DAAM2, SNX4, DYSF, KIF21B, HTRA1, SERPINF1, PIP, SRI, FBN2, PTDSS1, PSMD6, CSE1L

Decreased expression (249):
CYP4B1, RPS4Y1, IFI27, ADI1, ALCAM, SLC39A8, HSPA1A, FOLR1, KRT7, CEACAM6, S100A12, S100A8, ZDHHC11, TSPAN8, TICAM1, MSLN, LGALS3BP, DAPK1, PPP1R3C, SFTPD, KLK11, SCGB2A1, GSTP1, TLCD3A, CRIP1,
ADAMTS1, SIK1, MX1, ETS2, KCNJ15, CMAHP, JCHAIN, BASP1, ATF3, AQP3, DNAJA3, GPNMB, AKR1C3, GRN, TNFSF13, TM4SF1, ECM1, BTG2, C4BPA, BST2, CPM, MVP, PPP1R15A, CDKN1A, PLXNB2,
TBC1D8, TFPI2, IFI44L, LAMP3, CASP10, FLRT3, SERPINB2, EMP2, PSAP, AXL, ALDH2, MZB1, IFIT3, TPPP3, ALDH3A1, GDF15, SLC34A2, IFI44, SLPI, ALDH3A2, MLPH, IDO1, DOCK4, PSCA, CD55,
EPHX1, MYOF, RBM47, CFB, AMIGO2, MN1, CRYM, TSC22D1, DPP4, TNFSF10, MET, MX2, IFI6, INHBA, OAS2, NKX2-1, DPYSL3, KRT18, KRT8, IL7R, UBE2L6, CACNA2D2, OAS3, CCNA2, ISG15,
ABCC4, GPC4, TRIM22, DRAM1, NEU1, CCR2, IFI35, HSPB1, SFTPC, IRF7, PRUNE2, SEL1L3, UPK1B, SDC1, GADD45A, ALDH3B1, COPS7A, NPEPL1, LONP1, NDNF, RHOB, PSMB8, PMEPA1, CLDN1, CD74,
GNAO1, DIPK1A, S100A9, RBPMS, GMPR, CYB5A, PLEKHM1, TNFAIP2, ID1, SCNN1A, TAX1BP3, CFI, NVL, STUB1, SOCS1, DUSP4, ALOX15B, SFTPA2, SFTPB, TNFRSF1A, ATP6AP1, TRIP10, SCO2, MAP7, NPY,
VPREB1, CTSC, POLR2I, SEZ6L2, PKM, S100A11, C1orf116, H1-0, CXCL10, PFKM, SPINK1, POLR2E, GPX1, SLC1A1, CLGN, TPSAB1, EMX2, APOL1, GPRC5A, CD9, APOC1, HEXB, IFIT1, KRAS, CXCL9,
TUFT1, CXADR, MALL, GAB2, PPL, ACOT9, RRAD, MGST2, CEACAM5, ADRB2, CSNK1E, SCGB1A1, MID1, PON3, TYMP, STXBP2, TUBA4A, KDM5D, AGRN, RBMS1, PLS3, NXN, S100A6, YWHAE, ME3,
CD38, MLLT3, MEIS2, SOX4, ELF3, CEBPB, NKG7, CHMP4A, EIF1AY, HOPX, SHC1, SLC47A1, WDTC1, EFNA1, FOSB, OAS1, KYNU, BAZ2B, PHLDA2, CTSH, CSRP2, HERC6, ALDH1A1, IFI30, AMH,
YTHDF1, SELENBP1, LY96, LGR5, SCAND1, ITPR3, NUDT9, GGTLC1, TIPARP, CITED2, CSRP1, UPP1, SLC15A2, HMGN3, DHRS2, HMOX1, GGT1, TFEC, CCNO, CST1, ZBED2, PLAAT4, XAF1, ARHGEF10
